Set: etilefrine-7350
Species: Homo sapiens
Database: Harmonizome dataset CMAP Signatures of Differentially Expressed Genes for Small Molecules
Set type: small molecule perturbation
Association: gene-small molecule associations by differential expression of gene following small molecule perturbation
Measurement: gene expression by microarray

Increased expression (100):
CLCN5, PCDHA9, PER3, ADAM22, TOP3A, RO60, DFFB, S100A8, AK1, TTBK2, SNRK, CA9, PRPH, MTHFR, USP20, PCGF3, ELOVL5, GRIK5, HOXC8, MAP2K5, WNK1, LILRA1, XRCC4, NUP214, S100A9,
MLLT10, RCN3, PCSK6, TNK1, LRRC8E, FARP1, AGFG1, AHI1, NF2, COL6A1, GBP1, CD79B, PTPRCAP, HFE, SSPN, LHX6, BMP1, CACNA1H, SSX1, GSTP1, HBEGF, SUGP1, LILRB1, NR4A1, CSF1R,
LMF1, IFT38, TLR5, MED16, BCL3, CUZD1, PIP5K1C, FAM120C, POU5F1B, TPP1, INPP5B, STMN1, APBB2, ITGB4, AIM2, PGLYRP4, GPC1, DHRS2, ZMIZ2, RASAL2, STK17A, GTF2A1, TOP3B, CLEC11A, VAC14,
HLA-G, NCAPH2, FBXW7, PAOX, NOS1, E2F4, UBXN6, POLR1HASP, FZR1, ZNF783, ESRRA, STON1, PDK2, SIX2, ANPEP, SOX9, ALS2CL, TTC33, CD83, PRDX2, ATN1, FH, PXN, CHKB, H4C5

Decreased expression (99):
RAB3IL1, AXIN1, ATAD3A, DYNC2H1, NKX3-2, NPY1R, ERMAP, NEK11, ZNF428, GPR27, ZNF16, ZNF506, KRT24, DGAT1, DNALI1, TMPRSS3, NCAM2, TCTN1, TMC5, C5, ANXA2P3, ITPKB, WDR62, STK16, PARP16,
LRRC20, MRM1, IL17RA, AMPD2, STARD3, AFAP1, RNF31, FKBP10, ABCC4, MAPK8, GSTCD, HOXC10, ZMYM3, EPHA2, PGP, DYSF, RAC3, CAPN15, GPATCH2L, SLC26A2, MITF, NFRKB, FBXL6, ADGRE5, ATXN2,
PCDHB3, CSNK1E, FRS2, VASH1, MCC, ERCC4, SH2D4A, BCAS1, DAPP1, BAHD1, BTBD2, IFNAR1, IL4R, IFI6, SLC5A2, DNAL4, MED9, KMT5A, CEP97, RFTN1, RANBP17, VPS33A, TBC1D17, MATK, MTERF4,
CDK5, ZNF747, KDM5C, TRMU, LIG4, FLJ11710, MC1R, AMDHD2, HIVEP3, SLC4A8, FCHO1, NACA2, LYPD1, ZKSCAN3, ZSCAN31, AAAS, NUP62CL, SLC12A8, LRRC61, ANKEF1, RPAP1, SETD1A, ENPEP, B4GALNT1
